# LJP008 A375 24H-CGP-60474-10

Organism: Homo sapiens
Source: Enrichr library LINCS L1000 Chem Pert
Set type: genes differentially expressed after treatment with a drug or compound
Resource: https://clue.io/

Up-regulated or higher (179):
ABCA8, ADAMTS1, ADD3, ADGRL4, ADH1B, ADIPOQ, ALDH1A2, ALDH6A1, ANGPTL2, ANXA1, AOX1, APOLD1, AQP1, ASMTL, ASPN, ATF3, BAG2, BBLN, BEX4, C1S, C3, CCL13, CCL19, CCL21, CCL8,
CCN1, CD1C, CD209, CDH11, CDH6, CDKN1C, CDKN2C, CH25H, CHAC1, CHRDL1, CLDN10, CLU, COL21A1, COXFA4, CPVL, CSPG5, CSRP2, CXCL12, CXCL13, CXCR4, DACH1, DBI, DDAH1, DHCR24, DIO2,
DLC1, DUSP1, EGR1, EGR2, EGR3, EMP1, ENPEP, ENPP2, EPB41L3, EPHA3, F3, FABP4, FBLN1, FGF13, FGL2, FMO2, FOS, FOSB, FOXF1, G0S2, GADD45B, GALNT12, GPM6A, GPX3, GREM1,
GUCY1A1, GUCY1B1, GUK1, GULP1, GUSBP3, HDGFL3, HEG1, HES1, HIP1, HMGN5, HSD11B1, ICAM3, IDO1, IER3, IFITM1, IGFBP3, IGFBP5, IL6, INHBA, ITM2A, JUNB, KCNJ2, KIAA0485, LDB2, LHFPL6,
LMO3, LOX, LRBA, LRRC17, LTBP1, LYN, MAPKAPK3, MEIS1, MMP11, MSN, MSRA, MZT2A, MZT2B, NAP1L3, NEBL, NELL2, NR1H2, NR4A1, NR4A2, NR4A3, NTS, NUPR1, OVGP1, P4HTM, PCOLCE2,
PDE1A, PDE8B, PDK4, PLAGL1, PLAU, PLIN1, PLPBP, PLVAP, POLR2I, PRKACB, PRKAR2B, PRKCB, PSENEN, PSMB9, PTN, RABAC1, RARRES2, RBP1, REG1A, RGS1, RGS4, RGS5, RHOBTB3, RUBCNL, SALL1,
SCD5, SCG2, SELENOP, SERPING1, SHC1, SMYD3, SORD, SPARCL1, SPP1, SSR4, ST6GALNAC5, STC1, TAGLN, TCF4, TFPI2, TGFA, TMEM47, TMSB15A, TPGS2, TRBC1, TSPAN7, TWIST1, UCHL1, UQCRQ, VAV3,
WASF3, ZNF331, ZNF532, ZSCAN18

Down-regulated or lower (88):
ACSL3, ADGRG6, ATMIN, ATP1B1, BCL2A1, BTG1, BUB3, CCNA2, CCNB2, CD58, CDC20, CDC25B, CDC42EP3, CENPA, CHERP, CIAO3, DAB2, DLK1, DNTTIP2, DUSP6, EIF2S2, EIF4G1, ESF1, F5, FASTKD5,
FGFR2, FOSL1, H2AX, HOXC10, HPGD, HSPA8, IDH3B, IDI1, JADE2, KCTD12, KIF11, KPNA2, KRT14, MAGEA12, MBNL2, MED17, MELK, MTCL1, MTDH, MYBPC1, NEDD9, NOP56, NRN1, NUP62, PCNA,
PLIN2, PLK1, PNP, POLE2, PRNP, PRPF4, PTX3, RAE1, RNPS1, SLC12A2, SLC16A3, SLC38A2, SNX7, SPINK1, SPRY2, SRGN, STK17A, TFAP2C, TFB2M, TIMM9, TLCD3A, TLE1, TM9SF3, TMEM97, TOB1,
TOP2A, TPX2, TRAPPC3, TRIB3, TUBB2A, TUBB4B, TXNRD1, TYMS, UBE2C, USP1, USP7, UTP3, VGLL4
